Set: diffuse large B-cell lymphoma DOID-0050745 mouse GSE6136 sample 687
Species: Mus musculus
Database: Enrichr library Disease Perturbations from GEO
Study: GSE6136
Set type: genes differentially expressed in disease samples or models against controls
Resource: http://www.ncbi.nlm.nih.gov/geo/

Up-regulated or higher (234):
Gstm5, Hp, Itm2b, Ltf, Xpo7, Rgs1, Clec2d, Elane, Cd2, Crip1, Isca1, Tmsb10, Rplp1, Hbb-b1, Tmcc2, Gpx4, Shisa5, Gdpd3, Bpgm, Ermap, Alas2, Sla, Blvrb, Aldh1a1, Ero1a,
LOC100041885, Ltb, B2m, E430024C06RIK, Atp5mj, Tab2, Iglv1, Gypa, Cd24a, Ubb-ps, Ccl5, Klf1, Ptpn18, Hspa1b, Gm5805, Kel, Nkg7, St3gal6, Ctsd, Cst3, 3930401B19Rik, S100a4, Rps15, Tent5c, H3f5,
Serinc3, Ctsb, Atp5if1, Ighg2b, Eef1a1, Sell, Slc25a37, Prdx2, Cdkn2d, Gmfg, Rsad2, S100a10, Fos, H2-Eb1, Cxcl9, Rhd, Igkj1, Rps29, Ubac1, Ca2, Hspa1a, Rpl8, Gm10221, Mpo, Hmbs,
Dusp1, Rps16-ps2, Anxa1, Tfrc, Ctsw, Inhca, GM6453, Ahsp, Tspo, Rpl34, Srgn, H2-Oa, 1200015M12Rik, LOC100048552, Picalm, Rps7, Rpl12, Rpl35a, Rps5, Rps28, Spta1, Jun, Gm4076, Ctla2a, Gm5526,
Rpl37rt, Rps6-ps4, Klf2, Trav9d-3, Igkv12-46, Mbnl1, Rps25, Fam117a, Selenof, Cd3d, Chac2, Ndufa6, Adgre5, Gzmm, Plbd1, Tmem14c, Smpdl3a, S100a8, Jchain, Rac2, S100a11, Myl6, Tmsb4x, Saraf, Mki67,
Rpl21, Rps14, C1qa, Igkv4-72, Ctsg, Clk1, Igh-VJ558, Rps3a1, Igkv8-30, Rhag, Rpl38, Stk17b, S100a6, Trim10, Creg1, LOC665506, Tyrobp, Tcra, LOC381765, Hebp1, Alad, S100a9, Kcnn4, Igtp, Lgals3,
AW112010, Rplp0, Abcg2, Mkrn1, Rps15a, Alox5ap, Ctse, Laptm4a, Nt5c3, Pfdn5, Tal1, Rpl39, Ca1, H2-Aa, Igkv4-55, Ighm, H2-Ab1, Taldo1, H2-K1, Eif4a2, Rabac1, Rhob, Plac8, Ly6a, Vamp8,
Scand1, Rnaset2a, Cldn13, Malat1, Ppp1r15a, Chil3, Psap, BC094435, Rpl13, Ighg1, Psenen, Ncoa4-ps, H3f3a, Ighg, Oaz1-ps, Ifitm3, Ly6d, Igkv15-103, Rpl36a, Ifitm6, Ngp, Hbb-b2, Acp5, Ly6c1, C3,
Snca, Txnip, Isg20, Prtn3, Rpl17-ps9, Slc4a1, Camp, Hemgn, Apoe, Cd8b1, Serpina3g, Lgals1, Cox6c, Hba-a2, Slpi, Igkv6-25, Bsg, Cd3g, Cyba, Clu, Gpx1, Lyz1, Dnajb1, Aqp1, Cox6b2,
Lck, LOC664787, Lyz2, Itgb2, H2-T23, Fech, Mgst3, Selenop, Urod

Down-regulated or lower (366):
Actg1, Adh5, Ahcy, Aicda, Akr1a1, Akr1b1, Aldh9a1, Aldoa, Alyref, Anp32b, Anp32e, Apex1, Aprt, Arpc2, Arpc5, Arpc5l, Atp5f1a, Atp5f1b, Atp5f1d, Atp5mc3, Atp5pb, Atp5pf, Batf, Bcar3, Bcl2a1a,
Bid, Blnk, Bnip3, Bzw1, C1qbp, Calm1, Calr, Capza1, Cbfb, Ccl22, Ccl3, Ccnd2, Ccr6, Cct2, Cct3, Cct5, Cct6a, Cct7, Cd52, Cd53, Cd72, Cd83, Cdk2ap1, Cdv3, Cfl1,
Chchd2, Ciao2a, Cks1b, Cks2, Clic1, Clns1a, Clta, Cox5a, Cox6a1, Cse1l, Csnk2b, Cyc1, Cyrib, Dbi, Ddx1, Ddx39a, Ddx3x, Dennd11, Dhx15, Dnajc9, Dynll1, Eef1g, Eef2, Egr2, Eif1,
Eif2s3x, Eif3c, Eif3g, Eif3i, Eif4a1, Eif4a3, Eif4g2, Eif4h, Eif5a, Eif6, Emg1, Eno1b, Eprs1, Erdr1x, Erh, Ewsr1, Ezh2, Fam162a, Fbl, Fcer2a, Fcgr2b, Fdps, Fen1, Fh1, Fkbp1a,
Fkbp3, Gapdh, Gdi2, Cycs, Gm10709, Gm11847, Gm12508, Gm13430, Gm16374, GM19420, GM19558, GM20253, Gm2223, Gm2710, Gm3150, GM3601, Gm5643, Gm6788, Gm8225, Gm9790, Gng10, Gnl3, Gpi1, H2ac23, Hax1,
Hells, Hint1, Hmgb1, Hmgb2, Hmgcs1, Hmgn1, Hmgn2-ps1, Hmgn3, Hnrnpa2b1, Hnrnpa3, Hnrnpab, Hnrnpc, Hnrnpd, Hnrnpf, Hnrnpk, Hnrnpu, Hprt1, Hsp90aa1, Hsp90ab1, Hspa4, Hspa5, Hspd1, Hspe1, Idi1, Ifi27l2a,
Ifi30, Il4i1b, Impdh2, Irag2, Irf8, Isyna1, Kpna2, Kpnb1, Ldha, LOC100045866, LOC100503055, LOC100504949, Lpxn, Ly86, Lyar, Macroh2a1, Mad2l1, Manf, Mcm4, Mcm5, Mcm6, Mcm7, Mcts1, Mdh2, Mef2c,
Micos10, Mif, Morf4l1, Morf4l1-ps1, Morf4l2, Mrfap1, Mrpl12, Mrpl30, Mrpl45, Ms4a4c, Msmo1, Mybbp1a, Nap1l1, Ndufa12, Ndufb5, Ndufb6, Ndufb8, Nfkb1, Nfkbia, Nhp2, Nme2, Nono, Nop10, Nop56, Nop58,
Npm1, Nsun2, Nucleolin, Nudc, Nudt21, Nutf2, Oat, Pa2g4, Pabpn1, Paics, Pbdc1, Pcbp1, Pclaf, Pcna, Pdap1, Pdcd5, Pdia3, Pebp1, Pfn1, Pgam1, Pgk1, Phb2, Phgdh, Pim2, Pkm,
Pno1, Polr2b, Polr2l, Pomp, Pou2af1, Ppa1, Ppia, Ppp1cc, Ppp2r1a, Prdx1, Prelid1, Prkar1a, Prkcb, Prmt1, Psat1, Psma3, Psma4, Psma5, Psma6, Psmb4, Psmb6, Psmb7, Psmc2, Psmc3, Psmc4,
Psmc5, Psmd14, Psmd6, Psmd8, Psme2, Ptges3, Ptma, Qdpr, Rab5if, Rad23b, Ran, Ranbp1, Rbbp4, Rbbp7, Rbm17, Rbmxl1, Rilpl2, Rnps1, Rpa1, Rpl10, Rpl11, Rpl14, Rpl14-ps1, Rpl22, Rpl27,
Rpl28, Rpl36, Rps11, Rps13, Rps2, Rps27l, Rps8, Rrm2, Rrs1, Rtraf, Rwdd1, Samsn1, Scd1, Scd2, Selenoh, Selenow, Serbp1, Serp1, Set, Sfxn1, Sh3bgrl3, Slbp, Slc25a3, Slc25a4, Slc25a5,
Slfn2, Snrpd2, Snrpe, Snrpg, Snu13, Snx17, Snx2, Snx5, Acat2, Sqle, Srm, Srp14, Srsf1, Srsf2, Srsf6, Srsf9, Ssr3, Ssrp1, Stard7, Stmn1, Sumo1, Sumo2, Swap70, Swi5, Syngr2,
Taf9-ps, Tcp1, Tfdp1, Timcc, Timm23, Tipin, Tkt, Tma7, Tmem243, Tnfrsf13b, Tnfrsf13c, Tomm5, Tomm6, Top2a, Topbp1, Tpi1, Tpm4, Tra2b, Trim28, Trim30a, Tuba1b, Tubb5, Txn1, U2af1, Ube2e1,
Uhrf1, Uqcrb, Uqcrc2, Usp1, Utp3, Utp4, Vcp, Vdac1, Vdac2, Xist, Ybx1, Ybx3, Ywhab, Ywhae, Zc3h15, Zfp36l1
